Gene set: CPC017 MCF7 6H-gr 127935 hydrochloride-10.0
Species: Homo sapiens
Database: Enrichr library LINCS L1000 Chem Pert
Set type: genes differentially expressed after treatment with a drug or compound
Resource: https://clue.io/

Up-regulated or higher (34):
ADA, ADD3, ADH5, ALPG, APRT, ARHGAP33, ARID5B, ATF4, ATP6V0C, ATP6V1C1, ATP9A, BHLHE40, BLNK, BLOC1S1, CALM1, CD3E, CDH3, CDK10, CEP85, CPSF7, CRY2, DSG2, ECEL1, EP400, GAR1,
GNAI2, HBB, HESX1, IGFBP1, INVS, IPO9, NXT1, SOX11, ZNF287

Down-regulated or lower (13):
ASB8, ATRX, CEP97, CPA2, DDX28, MYCBP2, PLA2G4A, PPWD1, PRR5, PSMA2, SNHG20, TMEM109, TMEM258
